# Lapatinib ditosylate_HOP62

Organism: Homo sapiens
Source: Harmonizome dataset Tahoe Therapeutics Tahoe 100M Perturbation Atlas
Set type: drug perturbation
Association: gene-drug perturbation associations by differential expression of gene following drug perturbation
Measurement: gene expression by RNA-seq

Lapatinib ditosylate perturbation in HOP62 cell line (Tahoe Therapeutics)

Increased expression (100):
GAPDH, SERPINE1, GBE1, PLOD2, CD44, TRIO, NDRG1, FAM13A, PTPRM, MT2A, SEPTIN9, BACE2, SLC2A3, HIVEP2, NAV2, ANKRD28, RUNX1, SLC6A6, PABPC1, PDE10A, GRB10, CRIM1, SMAD3, VEGFA, TNS1,
EEF1A1, CDCP1, DTNA, ERRFI1, SIPA1L1, P4HB, NFATC2, CXCL8, SHB, ARRDC3, HPCAL1, PHLDA1, EEF2, GPC5, JARID2, SLIT2, LOXL2, HSPA8, ATP2B1, EEF1G, FAM219A, FNIP1, MT1E, LOX, ITGA2,
EMP1, FNDC3B, DLG1, ABL2, PFKFB3, AGAP1, AKAP12, SLCO4A1, FAM107B, MLPH, MCL1, IGFBP3, BHLHE40, RFX3, P4HA1, FOSB, NGLY1, DOCK5, TPT1, PCBP3, BTBD9, RND3, FTH1, BNIP3L, FLNB,
SIPA1L3, TM4SF1, ARFGEF3, RPS12, RPS8, YEATS2, RPL23, VEGFC, G0S2, GNPDA1, RPL12, DDIT4, ITPR3, HIPK2, EFNA5, PAG1, MT1X, CD55, ZNF638, FAT1, EGR1, AFF3, RFX2, FOSL1, CAMTA1

Decreased expression (100):
VIM VCL PTMA HSPA5 CDH13 TMSB10 HSP90B1 CALM1 ACTG1 AHNAK RRBP1 PGK1 DIAPH2 TANC2 HSP90AA1 NALF1 ITGB1 COL1A1 RAD51B BRIP1 TENM2 FMN1 NUCKS1 TOP2A IGF2
EXT1 FN1 DST RRM2 ASPH ZBTB20 COL6A1 SMC4 LAMB3 RTN4 DIAPH3 IMMP2L YWHAZ TPM1 CAVIN1 CALD1 GNAS ANTXR1 TPM4 IER3 MAML3 ANXA2 ANKRD11 APOLD1 TPX2
CCDC91 MYO10 COL6A3 CANX PTPN12 CLIC4 UACA APBB2 SETD5 CENPF BZW1 GNB1 SBF2 PDLIM5 WSB1 RFX8 RAI14 EGFR ADAMTS6 ANKUB1 HNRNPA2B1 LUC7L3 SMURF2 TUBB6 AP3B1
ACTR3 RBM39 LPP FBXO11 ACTN1 ATRX CLMP PDIA3 CAP1 PRELID2 ANKRD12 CTNNA1 VEPH1 CSNK1A1 CALU MARCKS NABP1 ASPM PLS3 TUBB TGFBI PRSS23 CDK14 NAALADL2 CUX1
